Organism: Mus musculus
Source: Enrichr library Disease Perturbations from GEO
Set type: genes differentially expressed in disease samples or models against controls
Resource: http://www.ncbi.nlm.nih.gov/geo/

Up-regulated or higher (344):
4930578G10Rik, 4933409K07Rik, A530064D06RIK, Abcb1b, Acaa1b, Acadl, Acat3, Ace2, Acod1, Acot1, Acot2, Acot3, Acox2, Adamts15, Adgrf1, Adgrg2, Adh1, Ahsp, Akr1b7, Akr1b8, Alas2, Aldh1a1, Aldh1a7, Ang, Angptl4,
Aoc1, Apoc2, Apoe, Aqp6, Arg1, Asb11, Asns, Atp5mg, B930036N10Rik, BC005685, BC018473, Bex1, Blvrb, Bpgm, C3, C3ar1, Ca4, Ca9, Casp4, Cbr3, Ccl3, Ccl6, Ccl8, Ccl9, Cd14,
Cd44, Cd52, Cd53, Cd68, Cd79a, Cd79b, Cdkn1a, Ces1e, Chchd1, Cirbp, Clca1, Clca2, Clec4d, Clec4e, Clic6, Cmtm4, Coro2a, Cox4i1, Cox6b2, Cox7a2l, Cry1, Ctss, Cxcl13, Cxcl2, Cxcl3,
Cxcr2, Cyp11a1, Cyp11b1, Cyp21a1, Cyp24a1, Cyp27b1, Cyp2d22, Cyp2j13, Cyp4a12a, Cyp4a12b, Cyp4a14, Cyp4f18, D17H6S56E-5, Dcdc2a, Defb29, Dpys, Ear10, Ear12, Eci1, Eef1b2, Eif3e, Epb42, Ephx1, Epo, Fabp1,
Fgg, Fitm1, Fkbp5, Fpr1, G0s2, Gabrp, Gadd45a, Gadd45b, Gadd45g, Gc, Gbp2b, Gdap10, Gm10768, Gm15772, Gm2192, Gm21953, Gm3579, Gm3892, Gm3893, Gm4832, Gm5148, Gm5779, Gm6402, Gm8580, Gria3,
Gypa, H2-Aa, H2-DMb2, H3c10, H3c11, H3c13, H3c2, H3c3, H3c6, Hacl1, Havcr1, Hba-a1, Hcar2, Hmgcs2, Hnf4aos, Hp, Hsd3b1, Hsd3b2, Ifi44l, Igha, Ighg3, Ighm, Ighv1-26, Ighv1-72, Ighv14-2,
Ighv3-6, Igk-V1, Igk-V28, Igkc, Igkj1, Igkv1-117, Igkv1-135, Igkv10-96, Igkv4-55, Igkv4-59, Igkv4-68, Igkv4-80, Igkv4-91, Igkv6-15, Igkv6-20, Igkv6-23, Igkv8-19, Igkv8-30, Igkv9-120, Iglc3, Il1a, Il1b, IL1F9, Il1r2, Il1rn,
Isg20, Itgam, Jchain, Klk1b22, Klk1b7-ps, Krt20, Krtcap2, Lcn2, Lilrb4a, Lilrb4b, LOC100504608, LOC435333, LOC637260, Lrg1, Lyz1, Lyz2, Mab21l3, Mc2r, Mela, Mgst1, Mgst3, Mir10a, Mir682, Mir703, Mmp7,
Mogat1, Mreg, Mrgpra2a, Ms4a1, Ms4a4a, Ms4a6c, Ms4a6d, Mtarc1, Mthfd2, Nat8, Nat8f5, Nfil3, Nfkbiz, Nlrp3, Myc, Npy, Npy6r, Nqo1, Ear2, Obp2a, Pdk4, Pex11a, Pf4, Piga, Pigr,
Pilra, Plaat3, Plac8, Plek, Ppbp, Prcp, Prg4, Psat1, Ptgs2, Rack1, Rarres2, Rbm11, Rbm3, Reep6, Retnlg, Rnu12, Rnu2-10, Rny1, Rorc, Rpl10a, Rpl11, Rpl13, Rpl23a, Rpl24, Rpl26,
Rpl27a, Rpl36a, Rpl37, Rpl5, Rpl7, Rpl8, Rplp0, Rplp1, Rprl1, Rprl3, Rps12, Rps14, Rps15a, Rps16-ps2, Rps18, Rps19, Rps20, Rps23, Rps24, Rps26, Rps27a, Rps27rt, Rps28, Rps29, Rps3,
Rps3a1, Rps4x, Rps5, Rps7, Rps8, Rps9, Rpsa, Rs5-8s1, S100a8, S100a9, Saa3, Scarna17, Sem1, Sema3c, Sephs2, Serpina1b, Serpina1c, Serpina1d, Serpina3f, Serpina3n, Serpina6, Slamf6, Slc16a1, Slc22a12, Slc22a28,
Gda, Slc25a20, Slc34a2, Slc7a11, Slc7a13, Slco1a8, Slfn4, Snca, Snhg17, Snora20, Snora24, Snora30, Snora31, Snora33, Snora44, Snora61, Snora69, Snora70, Snora74a, Snora75, Snord118, Snord15b, Snord3a, Snord3b4, Snord49b,
Star, Susd1, Susd3, Tbc1d8, Tent5c, Timp1, Tmem178, Tmsb10, Tst, Tyrobp, Ube2l6, Ube2o, Ucp2, V165-D-J-C mu, Vaultrc5, Vnn1, Wfdc2, Xpnpep2, Zfas1

Down-regulated or lower (256):
P2ry2, Hpgd, Slc22a19, D630029K05Rik, Ifit2, C8a, Trim30d, Dpp7, Retn, Tmem178b, Ifi44, Fgf1, Cdc42ep3, Dpp4, Ca5b, Akr1c18, Slc6a15, Cd59b, Calb1, Etv5, Herc6, D630023F18Rik, Proc, Slc16a14, Ppic,
Nr1d1, Sap30, Adamts5, Lrmda, BC067074, Angpt2, F13b, Acsm1, Shroom4, Mup7, Plppr4, Lipo1, Ggct, Slc9a2, Zfp697, Adipoq, Prlr, Mup20, H2ac6, Fabp7, Mir32, Nudt10, Mccc1, Alb, Pgm5,
Catspere2, Ogn, Vmn1r19, Cnn1, Wfdc16, Cyp2d12, Gbp4, Abca1, Itih5, Esm1, Scgb1c1, Mep1b, Dio1, Fasn, B930095G15Rik, Negr1, Pld1, Sectm1b, Gbp11, Mup1, Hsd17b14, Pcsk6, Mir301b, B4galt6, Tnc,
Lsm8, Ifit3, Csf1r, Etv1, Nipal2, Vstm2a, Vmn1r34, Kbtbd7, Cysltr2, Naaladl1, D3Ertd751e, Scd1, Gfra1, Slc8a1, Ifit1, Rasgrp3, Itga8, Ston1, Vamp7, Bcat1, Mup6, Slc22a26, Inpp5j, Slfn5, Clec2h,
Aqp4, Gbp3, Ifit3b, Fam107a, Gys2, Kif23, Ect2, Nfu1, 2410024N13Rik, Npr2, Sfrp1, Npy1r, Pdk3, Pcolce2, Mcts1, Chrna4, Sncg, Smcp, Trim13, Akr1c14, Slc22a14, Ly96, Mme, Angptl3, Slc9a8,
Atp8b4, Rbp4, Urah, Atp4a, Oxct1, H2-T23, Ugt3a1, Ifi213, Cetn4, Nudt11, Rhobtb2, Vmn1r18, Hhatl, Adgrl4, Vcan, Ehd3, Corin, Ccdc170, C1qtnf3, Ccl28, Ceacam2, Bhmt, Ucp1, Bhmt2, Cyp4f14,
Ttr, Trim12a, Kap, Klhl24, Armh4, BC023105, Tmem254, H1f2, Nphs2, Ifitm3, Ceacam1, Abi3bp, Lama2, Mirlet7c-1, Pvalb, Phyhip, Uprt, Cd36, Txnrd3, Tceal1, Cpq, Prkag3, Tmem184c, Sec14l3, Thrsp,
Satb2, Tm4sf1, Stxbp5l, Serpina1f, Sycn, Elovl6, Vmn1r20, AA388235, Dbp, F5, Xylt1, Cpb2, Trpm6, Tmem207, Fbxl21, Kcnj13, Lclat1, Mup4, Ecm2, Syt17, Slc22a7, Mup2, Ccdc152, Eci3, H3c15,
Nceh1, Tc2n, H2-T27, St8sia1, Emcn, Speer8-ps1, Cd55, Tgtp1, Fa2h, Ace, Cxcl14, F8, Cyp51, Rtp4, Slc17a2, Slc2a5, Pla2g5, Tmem260, Kyat3, Akap19, Map3k7cl, Slc18a1, Dpt, Slitrk6, Aadac,
Abitram, Hmgn5, Slc26a4, Gm5820, Ncam2, Igf2, Snai2, Nabp1, Slc22a29, 9030619P08Rik, Slc22a4, Slc5a6, Hdc, Ifi203, Trappc2, Sucla2, Apob, Klk1b11, Acta2, Slco1a4, Mmut, Chrdl1, Slc2a12, Gls, Ciart,
Cox8b, Srpx2, Lrrc8b, Apobec2, Slc26a6, LOC100048884

Gene set: methylmalonic acidemia DOID-14749 mouse GSE41044 sample 476
Study: GSE41044
